# FBXL6

Organism: Homo sapiens
Source: CM4AI KOLF21J CRISPRi Gene Perturbation Atlas, Harmonizome

Up-regulated genes (223):
ABCA8, ABLIM1, ACKR1, ACKR3, ACTN3, ACTR3C, ADAD2, ADGRA1, AKAP14, AKR7L, ALG2, ANKUB1, ANXA8, AP2B1, AQP4, AQP8, ARMH2, ASCL3, AWAT2, B4GALNT1, BPIFC, C10orf90, C16orf78, C1orf141, C1orf216,
C1QTNF8, C1RL, C20orf144, C22orf31, C4orf17, C6orf89, CA9, CABP5, CCDC70, CCR8, CCT5, CETP, CFAP47, CFAP97D1, CFP, CHAD, CHRNG, CHST7, CIAPIN1, CLEC20A, CLEC4C, CLEC6A, CLNK, CLRN2, CNMD,
COMP, COPZ2, CPSF4L, CPTP, CR1, CSTL1, CXCL11, CYP2E1, DBH, DHFR, DHH, DMAC2, DMBX1, DNAJC5B, DND1, DOK2, ECM1, EDIL3, EFCAB3, EMX2, EXOC3L4, F2R, FABP12, FGD2, FGF10,
FLNA, FNDC9, FOXD2, FOXI2, FOXS1, FPR1, FPR2, FRA10AC1, FRS3, FUT5, GFI1, GJA3, GJB3, GJD4, GPR21, GRIA2, GRIK5, GSTM5, H3C13, HES2, HLX, HMGB4, HPD, HSPB6, IFNK,
IL1R1, IL3, IMPDH1, IRF8, ISCA2, ITGAX, ITGBL1, ITPK1, KAZALD1, KCNA7, KCNK4, KCNS2, KHNYN, KL, KRT18, LCNL1, LEKR1, LINS1, LOC114841035, LOC124900192, LRRC74A, LRRD1, LRRN4, LYVE1, MAGEB3,
MAGED1, MAP3K7CL, MEOX1, MGAT4D, MIP, MMP20, MNDA, MRC1, MRPS34, MS4A13, MSX2, MTHFS, MTIF3, MUC17, NCBP2L, NCKAP1L, NDUFA6, NDUFB1, NFILZ, OPRK1, OR13A1, OR2A1, OR2J3, OR2Z1, OR52A5,
OR52E5, OSR2, OTC, OTOP2, OXT, PAG1, PCED1A, PCLAF, PGAP3, PIWIL3, PLCB3, PNPO, POU2AF1, PPP1R16B, PPY, PRB4, PRDM9, PRPF38A, PRR29, RAB44, RASL12, RDH8, RLN1, RNF2, RPA4,
S100A5, SAMD11, SEC14L3, SERPINB7, SLC26A4, SLC30A4, SLC38A10, SLC39A5, SLC47A2, SLC6A17, SLC6A7, SLPI, SMIM23, SOHLH2, SOWAHB, SP5, SPATA31E1, SPRR2F, ST6GALNAC1, ST8SIA1, STAP1, STON1, STRC, SUN5, SYP,
TBX3, TELO2, TFAP2A, TGM4, TIMCC, TLDC2, TM4SF1, TMEM132C, TMEM167B, TMEM275, TMEM276-ZFTRAF1, TPPP3, TRPV6, TTLL8, UBE2QL1, UBL4B, UNC93A, UTP6, UTS2B, YIPF3, ZC3H18, ZC3H7B, ZSCAN4
